Organism: Homo sapiens
Source: Enrichr library LINCS L1000 Chem Pert
Set type: genes differentially expressed after treatment with a drug or compound
Resource: https://clue.io/

Up-regulated or higher (63):
- COL8A2 (collagen type VIII alpha 2 chain)
- FBXO9 (F-box protein 9)
- CDHR1 (cadherin related family member 1)
- CD58 (CD58 molecule)
- GRID2 (glutamate ionotropic receptor delta type subunit 2)
- IFI44L (interferon induced protein 44 like)
- ADH5 (alcohol dehydrogenase 5 (class III), chi polypeptide)
- CCL18 (C-C motif chemokine ligand 18)
- PRKX (protein kinase cAMP-dependent X-linked catalytic subunit)
- CROCC (ciliary rootlet coiled-coil, rootletin)
- ABCF2 (ATP binding cassette subfamily F member 2)
- APOOL (apolipoprotein O like)
- CPA4 (carboxypeptidase A4)
- H2BC8 (H2B clustered histone 8)
- LINC00588 (long independently transcribed non-coding RNA 588)
- SLC27A3 (solute carrier family 27 member 3)
- AAMDC (adipogenesis associated Mth938 domain containing)
- PPP1R17 (protein phosphatase 1 regulatory subunit 17)
- C2CD5 (C2 calcium dependent domain containing 5)
- LAMB1 (laminin subunit beta 1)
- HDGFL3 (HDGF like 3)
- DPT (dermatopontin)
- DNAH9 (dynein axonemal heavy chain 9)
- ACOX3 (acyl-CoA oxidase 3, pristanoyl)
- DCAF10 (DDB1 and CUL4 associated factor 10)
- COPS8 (COP9 signalosome subunit 8)
- CBX4 (chromobox 4)
- ANP32A (acidic nuclear phosphoprotein 32 family member A)
- CEP164 (centrosomal protein 164)
- DBH (dopamine beta-hydroxylase)
- JUN (Jun proto-oncogene, AP-1 transcription factor subunit)
- CRY2 (cryptochrome circadian regulator 2)
- CCL25 (C-C motif chemokine ligand 25)
- L1TD1 (LINE1 type transposase domain containing 1)
- CPD (carboxypeptidase D)
- AURKB (aurora kinase B)
- ERLIN1 (ER lipid raft associated 1)
- MNAT1 (MNAT1 component of CDK activating kinase)
- DYNC2LI1 (dynein cytoplasmic 2 light intermediate chain 1)
- CDH3 (cadherin 3)
- HSD17B11 (hydroxysteroid 17-beta dehydrogenase 11)
- MAIP1 (matrix AAA peptidase interacting protein 1)
- CEP76 (centrosomal protein 76)
- HESX1 (HESX homeobox 1)
- IMPG1 (interphotoreceptor matrix proteoglycan 1)
- FRY (FRY microtubule binding protein)
- IL27RA (interleukin 27 receptor subunit alpha)
- IGFBP1 (insulin like growth factor binding protein 1)
- CD80 (CD80 molecule)
- DRD2 (dopamine receptor D2)
- OXSR1 (oxidative stress responsive kinase 1)
- UBQLN2 (ubiquilin 2)
- BTF3P11 (basic transcription factor 3 pseudogene 11)
- ASRGL1 (asparaginase and isoaspartyl peptidase 1)
- KAZALD1 (Kazal type serine peptidase inhibitor domain 1)
- DHRS12 (dehydrogenase/reductase 12)
- HACL2 (2-hydroxyacyl-CoA lyase 2)
- ADCY2 (adenylate cyclase 2)
- LEPR (leptin receptor)
- EPOR (erythropoietin receptor)
- ITGA4 (integrin subunit alpha 4)
- NSUN5 (NOP2/Sun RNA methyltransferase 5)
- SNCA (synuclein alpha)

Down-regulated or lower (35):
ADRB3, AOX1, B4GALT7, BIRC5, BNIP3, CAPN9, CCZ1, CETP, CHMP3, CLDN7, COPS3, COPZ2, CYLD, DTNA, FLJ11292, GIT2, HADHA, HLF, HSPH1, IFNA2, IGHM, KLHL21, MELK, SGCB, STAMBP,
TERF2IP, TRAM2, ZNF783, ZNF79, ZNHIT2, ZNHIT3, ZNHIT6, ZSCAN12, ZSCAN16, ZYX

Gene set: CPD001 PC3 24H-dequalinium dichloride-10.0
